Organism: Homo sapiens
Source: Enrichr library LINCS L1000 Chem Pert Consensus Sigs
Set type: genes differentially expressed after treatment with a drug or compound
Resource: https://maayanlab.cloud/sigcom-lincs/#/Download

Up-regulated or higher (245):
ZNF589, TFPI2, PCLAF, NFE2, TIMP4, NEFH, CD36, CANT1, JAM3, CYTL1, EGR3, IFITM3, BCAT1, SALL1, TCN1, ADGRG2, ASCL1, RPS4Y1, SERPINF1, EIF1AY, HOXB6, HINT1, CHRDL1, CXCL13, OLFML3,
DHFR, CP, RCN1, NCAPD3, TRIM14, SUV39H1, LRIG1, PRL, NKX3-1, MCUB, MCM2, FEN1, NREP, RBM26, NVL, TBC1D16, PLCXD1, PLIN2, PACSIN3, CHI3L1, ACAD8, TNFSF10, ACOX2, PTPRG, LY6E,
CTBP1, GMFG, SELL, G0S2, MTRR, FSTL1, SFXN1, RET, SLC12A8, ZIC1, ANOS1, ARMCX2, SPRY1, LRP2, SLC17A6, PLIN1, SELENOP, SLC43A3, GAS1, GOLM1, GTPBP8, SCNN1A, AQP3, SOX11, DTL,
BST2, HSP90AB1, CTSC, NOL3, TIMM9, CA2, PTPRD, CALML5, SPP1, LRRC41, LPAR2, HSPA6, TFPI, STK26, PBX3, AGT, TRIP6, TXNDC9, NEBL, IFI16, GOLT1B, COTL1, FMO2, CD52, PTN,
RHOBTB3, SUB1, IFRD2, PAK1, FABP7, GALNT14, TPBG, GAL, SERPINE2, SIX1, ETV1, PUF60, SIDT2, F12, FGFR1, CITED1, CDH19, IFITM2, LPL, CXCL12, LOX, MLLT11, SLC39A8, ZHX2, SERPINH1,
G3BP1, FKBP10, PTPRZ1, RBP4, PLP1, RTN2, PITPNC1, PSMD5, LPCAT1, SERPINB4, DCPS, PXDN, PIEZO2, SORL1, NDNF, GSTT1, CPVL, CPD, ARG1, FBXO11, CDC7, GNAS, CTSG, LTF, KRT2,
FMO3, JMJD6, CCT5, WWTR1, ADH1B, SEMA4D, LGR4, BMPR1A, ASS1, LGALS3BP, IL27RA, CRABP2, KDM5D, SRPRA, CCNE2, IRX5, SPRY2, CHD7, CYP1B1, ADGRL2, ARMCX1, CCL4, TARP, MS4A1, NCOA4,
TF, DNAJC3, SLC1A1, DEGS1, MCM4, CRYAB, MCM6, HSPA8, IL6, DDX3Y, SLC1A3, DUT, HNMT, TOR1A, CCL19, NES, EAPP, COG7, PLAT, TNC, GPX3, MSN, SRC, GPC4, PDZK1,
CXCL14, IFITM1, BHMT2, ITM2A, LITAF, CHEK1, DNAJB6, GPC3, HAL, CDO1, NPTX2, SRPX, NUSAP1, MCM5, HOXB2, DEPTOR, EXT1, B4GALT1, ZCCHC24, AIM2, OBSL1, PSMD13, MAP2K6, NR2F6, SMPDL3A,
NNMT, NLGN4X, PGAM1, AZGP1, ITIH5, IDO1, CRABP1, ACSL1, TMEM176B, SERPINA3, SSBP2, ELOVL4, C7, FAM110B, STK10, PON3, DNMT3B, ADIPOQ, FCER1A, SALL2

Down-regulated or lower (244):
ABCC5, ABLIM1, ACO2, ACSL5, ACTA2, ADD3, ADIRF, ADM, AGR2, ALCAM, ALDH1A1, ALDH5A1, ALOX5, AMIGO2, ANKMY2, APBB2, APOL1, APOLD1, ARHGAP29, ASAP2, ATF3, AXL, BTG2, CASP10, CD46,
CD9, CDH1, CDKN1A, CEBPB, CEP57, CFTR, CHMP6, CKB, CLDN7, CLEC5A, CNN3, CNTN1, COBLL1, COL18A1, COL5A2, COL6A2, CRIP2, CRISP3, CRISPLD2, CSF2RB, CXCL2, CXCL3, CXCL8, CYBA, CYCS,
DAPK1, DCK, DDAH1, DDHD2, DDX3X, DEFA6, DEPP1, DHRS2, DKK1, DLC1, DLD, DNAJB2, DNAJC6, DNM1L, DPEP1, DRC9, DSP, DSTN, DUSP1, DUSP3, DUSP5, DYNC1I1, E2F2, ECI2, EFEMP1,
EFNB2, EIF5A, EML1, EMP1, EPCAM, ERAP2, ETS2, F2RL1, FCER1G, FCGRT, FGFR3, FILIP1L, FKBP1B, FLNA, FXYD3, GALC, GAS6, GATA2, GATA6, GGA1, GIMAP4, GLS, GLUL, GNA11, GPRC5A,
GPRC5B, GPX2, HAND1, HDAC9, HEPH, HERPUD1, HIC2, HIVEP2, HSD17B2, IARS2, ID1, IDH2, IFI6, IGFBP6, IL1B, INPP4B, IQCK, IRF6, IRS1, JCHAIN, JUNB, JUP, KIAA0930, KLF5, KLK10,
KLK11, KRT13, KRT19, LGALS4, LGR5, LMO4, LSS, MAB21L2, MAGEA3, MAN1A1, MAPK13, METRN, MGST3, MICAL2, MICALL1, MINK1, MMP11, MPP1, MRPS16, MSLN, MTCL1, MTUS1, MX1, MYO6, MYRF,
NDUFA5, NEDD9, NLRP2, NT5E, OAT, ODC1, OLFM4, OSBPL3, OXA1L, PAN2, PBLD, PDGFA, PDK4, PENK, PERP, PFKL, PGC, PLA2G4A, PLAU, PLEKHM1, PLS1, PLS3, PPDPF, PPP1R13B, PRKCH,
PRKCZ, PRSS3, PSMG1, PTP4A3, RAB11FIP2, RAB21, RAB25, RAMP1, RANBP9, RAPGEF5, RCAN1, REEP5, REG1A, RFK, RGCC, RGS4, RHOB, RNASE1, RNF6, RPS6KA5, RRS1, S100A14, SAT1, SCD5, SDC1,
SDC4, SERPINE1, SFRP4, SH3TC1, SIK1, SNAP25, SORBS2, SPINK1, SPINT2, SPRR1A, SPRR3, STAP2, STK38L, SULF1, SUN1, SYNE1, TACC1, TAX1BP3, TCIM, TESC, TKTL1, TMEM106B, TNXB, TOB1, TP63,
TPPP3, TPSB2, TSPAN8, TSPO, TWF1, UBE2S, UCHL1, UPK1A, UPK1B, USO1, UTP3, VSIG4, VWF, WASHC3, YWHAH, ZDHHC11, ZNF185, ZNF264, ZNF586

Gene set: Sulbactam
